XPNPEP3
Homo sapiens, CM4AI KOLF21J CRISPRi Gene Perturbation Atlas, Harmonizome

Up-regulated genes (242):
A3GALT2, ABCA12, ABCC3, ABCG8, ACKR3, ACTG2, ADAD2, ADAM7, AGAP2, AGR2, AGT, AKR1D1, ALPG, ANKRD40CL, ANKRD65, ANXA1, APOA1, APOBEC4, ARHGAP4, ASAH2, AVEN, B3GNT4, BARD1, BHLHE40, BTK,
BTN3A2, BTNL2, C1orf53, C1QL2, CAGE1, CARD9, CCDC38, CCNA1, CCNI2, CCNK, CCR1, CDH22, CDH26, CENPI, CES4A, CHD9, CHI3L2, CHL1, CLCNKA, CPLANE2, CYP2E1, CYP3A43, DGKD, DLL4, DNAH8,
DNAJC5G, DPF3, EFCC1, EGR2, ELAC1, ELAPOR2, EML5, EPHA10, EPPIN, ERFE, ERICH6B, EVPLL, EXPH5, FAM229A, FBN2, FBXO38, FCER1G, FCRL2, FGF7, FGL2, FLACC1, FNDC9, FOXJ1, FOXP2, GALP,
GALR3, GATA6, GDF5, GFRA3, GHRH, GLB1L, GNG5B, GNRHR, GPR37L1, GPR83, GPRASP3, GPX2, GRAP2, GRIN3B, HAPLN2, HEATR9, HES4, HIC1, HIGD1B, HNMT, INSL3, IQCN, JAML, KANSL1L, KCNAB3,
KCNH4, KCNIP3, KCNK4, KCNK9, KDM4C, KHDC1L, KHDC3L, KLF2, KLHDC1, KRT16, KRTAP2-3, LDB3, LECT2, LEPR, LIN37, LIPC, LMO2, LOC124903233, LOXL1, LRPAP1, LRRC14B, LRRC26, LRRK2, LY6G5C, MAGEA4,
MAGIX, MAP3K6, MAPK11, MED1, MGAM, MIEF1, MISP3, MLC1, MMP28, MRPL39, MSR1, MUC1, MYO1A, MYT1L, NGB, NKX6-2, NMBR, NMNAT2, NOXRED1, NSG2, OOSP1, OR2A7, OR2T8, OTOF, OVOL3,
PANK4, PARVG, PCDH20, PCDHB11, PCDHGA4, PCGF1, PCSK1N, PDAP1, PEBP4, PIK3R6, PINX1, PRB4, PRCD, PRR29, PRR5, PRSS38, PSMC5, PTGS1, PTK6, PVRIG, RAB37, RANBP3L, RASA4, RBSN, RHCG,
RHOB, RNASE7, RNASEH2B, RNF222, RSPH6A, RTTN, RUNDC3B, SCGN, SEPTIN14, SGK2, SH3TC1, SLC15A5, SLC22A7, SLC28A1, SLC36A2, SLC38A3, SLC39A5, SLC6A1, SLCO1C1, SMOC1, SOX30, SPATC1, SPI1, SPINK1, SPMIP9,
SPOCK2, STS, STX5, SYT15, TAT, TCAF2, TCAP, TDRD6, TDRD7, TEKT1, TEX29, TLR4, TM4SF1, TMC8, TMEM121, TMEM176A, TMEM213, TMEM221, TMPRSS11F, TMPRSS12, TNFRSF18, TNFSF10, TNNI3K, TPH1, TPTE,
TRADD, TRPC5OS, TRPM2, TSPAN1, TSPAN16, TTK, TTLL13, USH1G, UTS2, VPS13A, ZNF136, ZNF385D, ZNF593OS, ZNF678, ZNF703, ZNF705A, ZZEF1
